Organism: Homo sapiens
Source: CM4AI KOLF21J CRISPRi Gene Perturbation Atlas, Harmonizome

Up-regulated genes (247):
TIGIT, INSL6, TMEM11, B3GALT4, CHADL, SCGB1A1, LY96, SPOCK2, DNAH12, ABCB1, EVI2A, SAMD11, ARHGEF15, NUCKS1, CD68, THEM5, PLN, SGCG, NAP1L5, EXD1, VWF, EBF2, CARD18, USP26, CHRNB2,
FBH1, BTNL9, SPMIP1, CEP290, H3-5, GDF6, MS4A5, SLC31A2, NARS2, PORCN, WDR64, DOK7, SPATS1, KLHL33, ZAR1, CDHR5, LOC124900192, ICAM4, NFE2L1, TRAM1L1, DRAXIN, NDFIP2, ASB15, PTPRH, ISM2,
LYSET, GCHFR, TM2D1, LANCL3, LIPH, SERPINF2, PTGES, CHRNB4, WFDC10B, REEP1, AMH, THEMIS, VWA3B, ABCB11, CAPN14, ATP2B3, LDB1, TTC36, RAB7B, TEX46, BBS5, ISLR2, PSKH1, SHC4, MSMP,
HRH4, KRT80, SRPX2, MYOT, MFNG, GBP6, SMIM31, ISOC2, TTLL8, SCN1A, SOX30, FXYD2, SLC25A11, HSD3B2, PCDH12, GAD1, CRYBB2, SMPD1, CBX8, EPHA5, TSGA13, NAXE, THSD8, MFAP4, ACTR3C,
LOC107986837, GPR12, SMPD3, RTL5, NUMB, CHSY3, SULT6B1, UBXN10, GOLGA8T, ROM1, STMND1, HPX, OR52I2, GFI1, NXF1, MLANA, DPP7, TRIM7, MYO15B, PRSS55, PDK4, CPLX3, ZAR1L, UTS2B, BMP7,
ZNF843, GET4, TMEM235, GSTM2, SCN3B, FNDC7, ANGPTL8, DCST1, SCN2A, C2orf80, LY6H, SIX6, SLC26A7, SERTM2, LMNTD1, POU4F2, VAMP5, TM4SF19, CFAP126, TRHR, DBH, TBC1D14, TSSK6, ALS2CL, LTB4R,
ERCC3, IFI35, PRSS53, IFNE, TBX22, ADNP2, DACH2, SERF1B, CDC20B, DNAJB1, CYP26A1, IZUMO1, FOXC1, DGAT2, TRIT1, ZNF296, PROP1, CD53, DRD1, PLSCR2, CYP2C18, APOC1, LRRC3, SHBG, MS4A6E,
NPIPB15, ATG4A, BRD1, GPR162, CRYBA4, SIRAL2, EGR1, IRF8, ENPP6, SCARA5, SLC16A6, GLYATL3, GIP, ARL5C, GRB2, SLC22A7, MEI1, PSORS1C1, ADAM33, TMEM121, PRICKLE4, MICU3, PHF24, IFI16, SELENOH,
C20orf204, KLK11, SLC22A8, ZAP70, GPRC6A, PCDHGB4, CCDC17, C9orf153, CLEC18B, NAA35, SMIM47, BAHCC1, MMP20, SMDT1, GOLGA6A, DYNLT2, C5, TENM4, TNIP3, HCN4, ALKAL1, MEFV, SERPINB7, S100G, MAMLD1,
ZNF365, ENTHD1, CLCA4, NPAS4, OPRK1, GYPE, CLDN18, VSIG10L2, USP33, MUSK, ADAM29, OR1C1, GPR150, ITGB7, CIMIP2B, TACR2, MED9, ARMCX5-GPRASP2, C9orf152, GIPR, GRAMD2A, NTSR1

Silenced gene: NIPSNAP3A
